Organism: Homo sapiens
Source: Harmonizome dataset CM4AI KOLF21J CRISPRi Gene Perturbation Atlas
Set type: gene perturbation
Association: gene-gene perturbation associations by differential expression of gene A following perturbation of gene B
Measurement: gene expression by RNA-seq

Increased expression (234):
RAD21L1, RAB36, GCSAM, PTK6, UPK3B, SAMD15, C7orf57, PRR4, NUDT18, F2, CKM, NME5, RGPD4, PDYN, GDNF, CEP295NL, MYPN, ITGAM, AIPL1, CYP4A22, SMIM31, NLRP1, DNAH2, OPRL1, GGN,
OXER1, HCST, MYL4, SLC22A13, LRRC52, BBS5, GMNC, HES3, GPR151, TM4SF1, DGAT2L6, GLRA3, CHRDL2, AOC1, ITPKA, CPLX4, EVPL, HES2, TMEM132C, MRC1, IL2RA, ADAT3, RAB7B, FGF6, CD34,
IRX5, PSCA, SMIM5, TLX2, DRC9, MGAT4D, PDF, OR6F1, KIF5A, ASB5, MIOX, SELL, LRTM3, GPR35, ANGPTL8, RAB6D, ZC3H11C, DEFB109B, CIMIP3, PRRT1B, CD8B2, POU2AF2, IHO1, TMEM225B, SLC22A8,
HNF1A, GDF9, PLVAP, XPNPEP2, SIX3, INHBC, ALK, SLC6A3, RSPH6A, NANOS3, RAET1E, PVRIG, LIPK, RASAL3, IL6, CXCL11, PIK3CG, DAO, CYP2F1, TNFRSF17, PCDHB11, AKR1C2, SLC11A1, CTF1, LRRC46,
IL17REL, CABP5, PMP2, ANKRD55, HTR1B, GSTA1, PLAC1, GPR61, CTSS, OR9Q1, ESAM, ATP10B, CCL24, TPSG1, CTXN2, SLC6A12, OSM, APOC4, ODF4, TTC9B, PCDHGA4, CXCR5, SERPINA6, RHBDL3, KCNA6,
KLK2, HAMP, CHRNA2, TMEM132D, AGR3, SEL1L2, GLT6D1, GPBAR1, PYY, LRRC74B, AQP1, WNT10B, TEX26, GJC2, CD8A, GALNT15, SLC36A3, ST18, KCNK4, ADRA1B, TGM7, VCAM1, GPR50, ABCA13, MC5R,
NUTM2A, ITLN1, C9orf57, CASQ1, PRR15L, USP17L2, CPN2, FITM1, MYH7B, CLEC1A, F11, DEUP1, GRAMD1B, ANP32E, ZNF576, BICRA, GFRA1, APOH, HTR3A, SEH1L, BCAP31, ZNF610, CCDC102B, CAT, PAFAH1B3,
VMA21, TRIM35, SLC7A7, TXNL4B, TXNRD3, HNRNPA1, SPRYD7, MMD2, FAM171A1, BRINP3, KANSL2, ZBED6, DPRX, MEPE, RAN, CBX2, ECPAS, CFDP1, ZNHIT1, CGNL1, SPINK1, SMG7, SDF2, TENT5B, TOR3A,
ZNF667, CTR9, FAM89A, RDH12, SGPP1, STON2, NDRG4, DROSHA, SNAPC2, LIMD1, KDSR, SRSF12, BNIP3, PLCD3, OR2A12, A1CF, NPM1, ADH6, PLEK2, MROH6, DNMT1, ATXN7, PSMB9, ACTRT3, SERINC5,
CHST6, RAPGEF5, SEC16A, STK31, FAM3A, SLC4A8, ACADS, PDE1C, CUZD1

Decreased expression (131):
BMP8A B3GNT3 PEBP4 MCHR1 DYRK4 GFAP CARD9 COX7A1 CHRFAM7A C17orf107 TMEM74B STAR ZBTB12 GAGE10 EDAR COL20A1 ZNF469 PAX5 CORO6 RLN1 IL18R1 HRC ALDOB COL26A1 TNFSF13
TUBB1 EPHX4 NONO ERVFRD-1 OPRK1 MDGA1 SPEF1 GDPD3 IP6K3 PCP4L1 SNAPIN ZDHHC3 ACSS1 NSG2 PARVG PRRT4 RAD9B SLC6A13 KRT222 ANLN CYP3A4 MIA CXCR2 LHX6 SLC34A2
DENND2A LETMD1 CDK2AP2 DYNLRB1 PDSS1 CRYZL2P-SEC16B PRKCD MMAB GOLGA4 MED4 AXIN1 DTD2 LRRIQ1 TMED9 SELENOV MEN1 MT1H GAB3 SSR3 FTCDNL1 UNK THBS1 TMCC1 CELSR3 DSE
GABARAPL2 CCNB1IP1 NICOL1 SH2D4B RIPOR2 BEST1 DNAAF8 SERTAD4 ZNF575 AJUBA BCL2L10 PDP1 BEGAIN FHIT MAFF NOS1 NOS2 PRRG2 RBM42 EIF3C ZNF530 TXNRD2 CHPT1 PRR3 SLC35A2
B3GNT7 ZNF107 GABRA1 PXDNL ISG20L2 PDCD7 PDIK1L CLDN15 VTI1A USP45 MYO3A FBN1 RALGAPB ZNF615 TDRP SBSPON TMEM265 AR RGS22 MPHOSPH10 RIOK3 NUP98 PALM2AKAP2 CALCRL GPANK1
SUMO4 HERC6 NEMP2 PYDC1 MOCS1 SANBR

Gene set: LRP5
low density lipoprotein receptor-related protein 5. This gene encodes a transmembrane low-density lipoprotein receptor that binds and internalizes ligands in the process of receptor-mediated endocytosis. This protein also acts as a co-receptor with Frizzled protein family members for transducing signals by Wnt proteins and was originally cloned on the basis of its association with type 1 diabetes mellitus in humans. This protein plays a key role in skeletal homeostasis and many bone density related diseases are caused by mutations in this gene. Mutations in this gene also cause familial exudative vitreoretinopathy. Alternative splicing results in multiple transcript variants. [provided by RefSeq, May 2014] (NCBI Entrez Gene Database, 4041)
